Artemether_NCI-H460
Homo sapiens, Harmonizome dataset Tahoe Therapeutics Tahoe 100M Perturbation Atlas

Artemether perturbation in NCI-H460 cell line (Tahoe Therapeutics)

Set type: drug perturbation
Association: gene-drug perturbation associations by differential expression of gene following drug perturbation
Measurement: gene expression by RNA-seq

Increased expression (100):
- EFNA5 (ephrin A5)
- CDH11 (cadherin 11)
- GDA (guanine deaminase)
- EPB41L3 (erythrocyte membrane protein band 4.1 like 3)
- NPAS2 (neuronal PAS domain protein 2)
- DCBLD2 (discoidin, CUB and LCCL domain containing 2)
- SAMD4A (sterile alpha motif domain containing 4A)
- DOCK4 (dedicator of cytokinesis 4)
- KYNU (kynureninase)
- ASPH (aspartate beta-hydroxylase)
- TRIO (trio Rho guanine nucleotide exchange factor)
- TBC1D8 (TBC1 domain family member 8)
- MYOF (myoferlin)
- LIMCH1 (LIM and calponin homology domains 1)
- DST (dystonin)
- PCBP3 (poly(rC) binding protein 3)
- GRAMD1B (GRAM domain containing 1B)
- SPTBN1 (spectrin beta, non-erythrocytic 1)
- NAMPT (nicotinamide phosphoribosyltransferase)
- PM20D1 (peptidase M20 domain containing 1)
- TGFBR1 (transforming growth factor beta receptor 1)
- GBE1 (1,4-alpha-glucan branching enzyme 1)
- FNDC3B (fibronectin type III domain containing 3B)
- NRCAM (neuronal cell adhesion molecule)
- ELL2 (elongation factor for RNA polymerase II 2)
- NEK7 (NIMA related kinase 7)
- SEMA3A (semaphorin 3A)
- CTSC (cathepsin C)
- RASSF8 (Ras association domain family member 8)
- ZEB2 (zinc finger E-box binding homeobox 2)
- ADAMTS6 (ADAM metallopeptidase with thrombospondin type 1 motif 6)
- PPFIBP1 (PPFIB scaffold protein 1)
- AVL9 (AVL9 cell migration associated)
- DYNC1H1 (dynein cytoplasmic 1 heavy chain 1)
- SRGAP1 (SLIT-ROBO Rho GTPase activating protein 1)
- OGA (O-GlcNAcase)
- COL4A6 (collagen type IV alpha 6 chain)
- ARHGAP29 (Rho GTPase activating protein 29)
- BCAR3 (BCAR3 adaptor protein, NSP family member)
- CRIM1 (cysteine rich transmembrane BMP regulator 1)
- ESYT2 (extended synaptotagmin 2)
- PTEN (phosphatase and tensin homolog)
- PJA2 (praja ring finger ubiquitin ligase 2)
- CD109 (CD109 molecule)
- BDNF (brain derived neurotrophic factor)
- IGF2BP3 (insulin like growth factor 2 mRNA binding protein 3)
- MON2 (MON2 regulator of endosome-to-Golgi trafficking)
- RERE (arginine-glutamic acid dipeptide repeats)
- BRWD3 (bromodomain and WD repeat domain containing 3)
- MCL1 (MCL1 apoptosis regulator, BCL2 family member)
- CSGALNACT1 (chondroitin sulfate N-acetylgalactosaminyltransferase 1)
- FLNB (filamin B)
- USP9X (ubiquitin specific peptidase 9 X-linked)
- ANKRD17 (ankyrin repeat domain 17)
- MFF (mitochondrial fission factor)
- PTPN12 (protein tyrosine phosphatase non-receptor type 12)
- TNFRSF19 (TNF receptor superfamily member 19)
- BIRC6 (baculoviral IAP repeat containing 6)
- COL8A1 (collagen type VIII alpha 1 chain)
- MKI67 (marker of proliferation Ki-67)
- TFPI (tissue factor pathway inhibitor)
- LAMC1 (laminin subunit gamma 1)
- ANKRD28 (ankyrin repeat domain 28)
- AKAP13 (A-kinase anchoring protein 13)
- ERRFI1 (ERBB receptor feedback inhibitor 1)
- ITPRID2 (ITPR interacting domain containing 2)
- EPHA4 (EPH receptor A4)
- ENAH (ENAH actin regulator)
- MALT1 (MALT1 paracaspase)
- DNER (delta/notch like EGF repeat containing)
- CENPF (centromere protein F)
- COPA (coat protein complex I subunit alpha)
- UTY (ubiquitously transcribed tetratricopeptide repeat containing, Y-linked)
- ZFC3H1 (zinc finger C3H1-type containing)
- WWTR1 (WW domain containing transcription regulator 1)
- PDLIM5 (PDZ and LIM domain 5)
- TOP2A (DNA topoisomerase II alpha)
- CLTC (clathrin heavy chain)
- WDFY2 (WD repeat and FYVE domain containing 2)
- GPC6 (glypican 6)
- AP1S3 (adaptor related protein complex 1 subunit sigma 3)
- ZNF638 (zinc finger protein 638)
- MYO10 (myosin X)
- IL1RAP (interleukin 1 receptor accessory protein)
- COG5 (component of oligomeric golgi complex 5)
- WDR26 (WD repeat domain 26)
- MSN (moesin)
- CSNK1A1 (casein kinase 1 alpha 1)
- IGFBP3 (insulin like growth factor binding protein 3)
- NBAS (NBAS subunit of NRZ tethering complex)
- PRKACB (protein kinase cAMP-activated catalytic subunit beta)
- ATP13A3 (ATPase 13A3)
- ZNF292 (zinc finger protein 292)
- METTL15 (methyltransferase 15, mitochondrial 12S rRNA N4-cytidine)
- SDK1 (sidekick cell adhesion molecule 1)
- NGLY1 (N-glycanase 1)
- USP34 (ubiquitin specific peptidase 34)
- CANX (calnexin)
- GSK3B (glycogen synthase kinase 3 beta)
- CUL4B (cullin 4B)

Decreased expression (100):
GAPDH, TMSB10, CD55, VIM, PDE4D, PTMA, TPT1, RPS6, HSP90B1, FTL, RPLP1, PDE3A, HSPA5, RPS8, RPS19, RPL37A, DPP10, HSP90AA1, RPS12, RPL35A, RPL31, RPS24, RPL12, RPL26, NALF1,
FN1, B2M, RPL19, RPL23, RPS23, RPS3, RPLP2, CDH13, CYP1B1, HSPD1, RPL34, RPL9, PLCB1, RPL7A, RPS14, NUCKS1, RPL37, RPS29, RPS21, S100A6, PKM, RPS27A, RPS16, RACK1, RPLP0,
RPS27, RPL36, HLA-A, EIF1, RPS25, RPL36A, RPS13, HLA-B, RPL11, NAP1L1, ACTG1, S100A10, RPS4X, RPS17, PTPRM, SMYD3, P3H2, PDE10A, RPL5, PRKN, P4HB, WARS1, RPL35, GNAS, LSAMP,
RPL38, RPL32, LMNA, ENO1, EEF2, ZC3HAV1, ASTN2, RPL13A, EIF4A1, CADM2, ATP1B3, MT2A, RPL8, RPL18, RPL28, ANTXR1, RPS5, SPOCK1, RPS11, OASL, SRGN, PFN1, RPS10, SOX4, RPL30
